# BB-20-UU03_0.01uM

Organism: Homo sapiens
Source: Harmonizome dataset NIBR DRUG-seq U2OS MoA Box Gene Expression Profiles
Set type: drug perturbation
Association: gene-drug perturbation associations by differential expression of gene following drug perturbation
Measurement: gene expression by RNA-seq

Dose=0.01uM, Myxothiazol, cytochrome c reductase;Electron Transport Chain Inhibitors targeting UQCRC1 (Novartis, 10972974)

Increased expression (126):
RPL28, GAPDH, TIMP1, TRAP1, PPDPF, RRP9, S100A9, PQBP1, RPL18, LGALS1, MYL6, RPS5, MRPL13, NDUFA11, MYL9, RABAC1, NT5DC2, MZT2A, MDK, S100A6, COX5B, MZT2B, C19orf33, PHPT1, CD300LB,
RPL18A, KRT17, TBCB, NDUFS8, NDUFA13, NDUFS7, MFAP2, RPS15, GUK1, NDUFB7, UPP1, S100A2, ELOB, OAZ1, FAAP20, PCOLCE, PGP, BCL7C, VPS28, ETFB, RPLP2, HCFC1R1, RPL37A, PRDX2, SCAND1,
BCL2L12, RPL8, COX8A, HSPB1, RPL15, C12orf57, GSTP1, CDC20, COX6B1, BAG6, TUFM, RPL29, HSD17B10, BOK, RPS19, LAGE3, SSR4, SNRPD2, UQCC2, UBB, MAP7D1, SNRPA, NNMT, OSBPL11, RPS2,
SERP1, ZNF593, OXLD1, MICOS13, CCNI, PAFAH1B3, SNRPB, TRIM47, IRF3, RACK1, RRAS, BLVRB, DAD1, TMEM258, TMEM147, ATP5F1D, GPC1, HMGA1, PDLIM4, AURKAIP1, PITX1, P4HB, ROMO1, EXOSC4, GIT1,
NINJ1, ECI1, NAA38, TAF10, GADD45GIP1, SLC25A6, NAA10, MSRB2, NDUFA3, PPM1F, LSM7, C5orf46, IFITM3, CLEC11A, CCDC85B, TSPAN17, CST3, SCRN2, VEGFB, DPM3, TUBB, TMEM184B, PSMB3, FES, PPP1R14B,
POLR2I

Decreased expression (107):
TARDBP, DDIAS, ERH, MAPK1IP1L, ELOVL6, DHRS2, MTHFD2, DIPK1A, TRA2A, TMEM106B, MRFAP1, PRKD3, EIF4G2, RRM2, PCLAF, RBM18, SGCE, CCNG1, MELK, HAT1, SEC11A, CDK14, CCT6A, CAPN2, CNN3,
BZW2, ITGAE, FSTL1, ZXDB, PDCD6IP, RAB5A, COMMD3-BMI1, TAF9, PANK2, TPT1, RXYLT1, EID1, TRIP12, QSER1, TPM1, CDK1, ALDH9A1, HNRNPA2B1, NIN, ATG10, NUF2, CBX3, RNF11, CEP70, RHOA,
MSMO1, FDFT1, CIAO2A, PRAME, PRDX3, YWHAH, MKRN1, BCLAF1, RETREG3, ASCC1, COTL1, IER5, CSDE1, E2F6, GLS2, PRKRA, RPS4X, CDK2AP1, GTF2F2, RTCB, HSCB, AURKA, CPA4, RAN, APOLD1,
CALM2, LRRC37B, GTF2A2, DCAF12, RPL9, RANBP2, RANBP9, FARSB, GCLM, BNIP2, SCFD2, MYT1, UBE2J1, CPSF2, PTTG1IP, CYCS, NUDT16L1, ISOC1, NUDT15, TXNDC5, HMGN3, PCLO, RBM7, SARAF, TMEM50B,
ATP5F1E, VAPA, CBR1, ABI1, CCNG2, DCP2, ZNF518B

Link: https://pubchem.ncbi.nlm.nih.gov/compound/10972974
